B7-H4 Leukemia Initial Transcriptomes GSE89161 1
Mus musculus, Enrichr library RNAseq Automatic GEO Signatures Mouse

Study: GSE89161
Set type: genes differentially expressed between conditions of a GEO RNA-seq study

Up-regulated or higher (250):
Shfl, Rcor2, Tubb6, Erdr1x, Gm4332, Matk, Atp7b, Dusp18, Tmem64, Parp1, H2bc3, Xlr3a, Hs3st3b1, Prss57, F7, Zfp36, H2-Q7, Hsp90aa1, Gm11223, Serf1, Xlr, Inka1, Gbp3, Nlrp3, H3c1,
Gm6210, Gm10273, Apbb1, Hmga1b, Sox12, Cebpa, Gm7901, Zik1, Lin28b, Tbc1d10c, Ankrd13b, Maff, Zfp239, Gm8355, H2bc13, Polg2, Flt3, Cx3cr1, Clec2f, Gem, Frmd4b, Cd68, Adgrg1, Slc25a4, Fth1,
Cd2ap, Fam174b, Ighm, Klf2, Rab3gap1, H2af-ps2, Sirt3, Nme4, Tcf19, Slc38a6, Glipr1, Pfkl, Dpp4, H2bc8, H1f3, Bex6, Bend4, Me3, Gm10171, Cd244a, Gm5320, Aff3, Ssbp2, B2m, Map7d3,
Garin4, Akt3, Mt2, RP23-74O12.8, H2bc23, Lat2, Lrrc75a, Tcf4, Ccl3, Atg9b, Oaf, Tbc1d5, Phgdh, Cpa3, 2610524H06Rik, Ppargc1b, H1f4, Xlr4b, Ct55, Ccnd2, Kcnq5, Rgs8, Chdh, Zfp69, Rasa4,
Mt1, Gm43096, Prxl2b, Xlr3b, Tfpi, Ank, Hpse, Satb1, Noct, Bmyc, Nsg1, Ednra, Gm10182, Abhd4, Jag2, Slc15a2, Zfp987, Pecam1, Rps15a-ps7, Zcchc3, Abcb1b, Lrp12, Il7r, Ccl9, Cd69,
Carmil2, H3f3b, Kansl2-ps, Cnn3, Epha7, Fosb, Atp1b1, Fosl1, H1f5, Jund, Impdh2, Plk3, Pgls, N4bp3, Rhob, Vill, Mif, Gm9923, Fabp5, Ckm, Acss1, Dnaaf3, Eif4a1, Nfkbiz, Capza1-ps1,
Gm12856, Nlrc5, Afap1l1, Bcl2, Cd34, Rbp4, H2ac8, Ppif, GM9864, Cttn, Gm15459, H2-Q6, Gadd45gip1, Camk2b, Pmaip1, Gm6710, Slc2a1, Plekhg4, Gm14681, Bhlhb9, Fam135a, Gtf2h3, Iqgap2, H2ac6, Nsmaf,
Pigu, Prelid2, Trib1, Dusp6, Csrnp1, H2bc4, Slc27a1, Tamalin, Fos, Zc3h12c, Colgalt1, Hmgn1, Mzb1, Gm128, Hsp90ab1, Klf4, Zfp182, Dnajc11, Hmces, Gstt2, Nes, Nrxn1, Psat1, Zfp36l2, Sumf2,
Unc5cl, Nedd4, Cst7, Tdrd9, Trpm4, Klf6, Hspa8, Sorcs2, Six5, Rpl3, Cgnl1, Tjp2, Chchd10, Vpreb1a, P4ha1, RP24-78F23.1, Ccnd1, Nmral1, Mpo, Pkp3, Ccl4, Mrrf, Atp1a3, Slc3a2, Slpi,
Gm12537, St14, Plekha5, Jun, Rps12-ps3, H1f1, Rps13-ps1, Prdm16, Bphl, Gla, Atf3, H2ac19, Npm1, H4c18, H2-K1, Gpr174, H2-Q5, H2ac25, Ppp1r15a, Ptprcap, Gm4724, Gm28437, Gm20482, Dclk2, Xlr4c

Down-regulated or lower (250):
Cd300ld, AI661453, Fam222b, Gm29609, Zbtb6, 6820431F20Rik, Nr2c2, Tuba8, C1ra, Dclre1b, Mob1a, Sestd1, Zfp984, Elf4, Rnf144a, Cdk5r1, Nhsl2, Ces1d, Timp2, Zfp652, Tsc22d2, Slc35a5, Rell1, Tktl1, Retnlg,
Lats2, Zfp516, Pdik1l, BC048403, Skida1, Dstyk, Neurl1b, Susd6, Rprd2, Dhx40, Gm8091, Rnf144b, Pdzd8, Phospho1, Cnep1r1, A930004D18Rik, Plagl2, Ptprt, Cibar1, RP23-325D10.3, Gm9392, Mon1b, Fnbp1l, Gm2451, Card14,
Sdk1, Gpatch8, Gpr27, Tmem127, Lcn2, Islr2, Mindy2, Hipk1, Arhgef38, Inhba, Xk, F5, Rc3h2, Pdlim4, Trim56, Kbtbd7, Olfml2b, Mpc1-ps, Daam2, Zyg11b, Ptgs1, Zfp445, Dnd1, Ccdc121rt3, Itpripl2,
Vcam1, Reep3, Slc40a1, Foxj2, Ski, Pank3, Mtcl1, Plbd1, Gng11, Fpr1, Fgl2, Gm15446, Itga9, Chil4, Impact, Kcnh7, Rabif, Tlr4, Rxra, Tmem106b, Tmem72, Prkcb, Chi3l1, Zfp217, Cd177,
Dido1, Strc, Socs4, Atxn1l, Slc39a13, Msantd3, Klf7, Npr1, Trim34a, Ago4, Thrb, Gm21092, Il1r1, Resf1, Tnk2, Dsp, Zfp97, Slc32a1, Rbfox2, Fhip2a, Sh2d1b1, Pbx3, Ccdc186, Tnrc6a, Clec2i,
Ifih1, Tnfsf14, Mmp25, Pcdh7, Zfp729b, Gab1, Kif1b, Cacna1b, Ltf, Rnf6, Secisbp2l, Pak6, Zscan29, Leng8, Psma8, Dock7, Nxf7, Capza1, Vps37b, Crkl, Ptpdc1, Pbx1, Cemip2, Tchh, Slc9a4,
Adam1a, Sos2, Zfp518a, Kalrn, Ptprm, Wfdc21, Il1rl2, Cnr2, Ceacam10, Filip1l, Sqor, A430033K04Rik, Slc22a15, Mical2, Usf3, Trp53inp1, B630019K06Rik, Slfn9, Chil3, Maml1, Zfp120, Itgav, 6430548M08Rik, S100a9, Samd8,
Zfp518b, Zbtb38, Ypel2, S100a8, Asprv1, Agrn, Plekha6, Slc22a3, Col5a3, Zfp958, Fsd2, Golph3l, Map4k3, Cenpf, Abhd2, Mmp9, Gm21983, Acvr1b, Ankrd63, Klhl20, Mfap3, Ikzf2, Treml6, Evi5, Zfp597,
Oga, 4930523C07Rik, Tmem170b, Crk, Enpp5, Zbtb9, Sprtn, Marcks, Ptger2, Hpse2, Ifnlr1, Cstf2t, Tceanc, Zfc3h1, Hspa12a, Hycc1, Cds2, Taok1, Gstm7, Hnmt, Eya1, Eng, Rnf146, Atp11a, Hoxb13,
Fbxo11, Igf2r, Gm7367, Cyp2a5, Pink1, Rflnb, Zfp507, L3mbtl1, Trio, Nol4l, Coxfa4l3, Kdm5b, Ptpn12, Cdk5rap1, Rest, Gm6483, Sgpp1, Zfp729a, Abtb3, Xiap, C4b, Gjb3, Pom121l2, Vopp1, Zfp748
